Organism: Homo sapiens
Source: Enrichr library LINCS L1000 Chem Pert
Set type: genes differentially expressed after treatment with a drug or compound
Resource: https://clue.io/

Up-regulated or higher (46):
EGFR, LCOR, DHRS12, AMACR, COPZ1, ACSBG1, PKP3, GYS1, CBFA2T2, DHRS9, C6orf47, ADCY2, DSG2, CALM1, CDC45, ACAA2, COMMD8, NAXD, TSR3, ADCK2, SLC27A3, DLEC1, C1RL, BHLHE40, CACYBP,
ASB4, GDPD5, KAZALD1, BATF, CA12, ALOX5AP, AHR, TMED10, TSPAN3, DIPK2B, ARHGAP28, AGO1, STK10, GGA2, ADH5, NOTCH1, DAG1, PGM1, NUP214, ABCC5, CCL18

Down-regulated or lower (21):
AFF1, ANKRD12, ARAP2, ATP1B1, BID, CHD3, COX7C, DKFZP434A062, DSP, DYNLL1, ELK4, GALR2, HSPA1L, IFNGR1, KDM4A, KNG1, NEU2, OR1D2, SHTN1, TAPBPL, YME1L1

Gene set: CPC018 MCF7 6H-pd 102807-10.0
